Anthraquinone
Homo sapiens, Enrichr library LINCS L1000 Chem Pert Consensus Sigs

Set type: genes differentially expressed after treatment with a drug or compound
Resource: https://maayanlab.cloud/sigcom-lincs/#/Download

Up-regulated or higher (246):
ABCC4, ADAMTS1, ADCY1, AHNAK, AHNAK2, ALDH1A2, AMACR, AMIGO2, AMOTL2, ANOS1, ANP32E, AOC1, APOL1, APPBP2, ARAF, ARFGAP2, ARHGAP1, ASCC3, ATIC, AVEN, BAG3, BASP1, BCAM, BEX3, BIN1,
CAPG, CAPN2, CASP1, CAVIN3, CCL5, CCNA1, CDH1, CDH6, CDK2, CFB, CHEK2, CHN2, CHST15, CLC, CLIC3, CLIC5, CLTB, CNDP2, COBLL1, COG4, COL14A1, COL18A1, COL1A1, COL21A1, COL2A1,
COL5A2, COL6A2, CPA3, CSF2RB, CX3CR1, CXCL14, CYB5R1, CYP1B1, DACH1, DBN1, DCTD, DHCR24, ECPAS, EGFL6, EML3, EPB41L3, ESR1, FAM20B, FAM50A, FBLN1, FBXW4, FCGR3B, FCN1, FKBP11, FLNA,
FOLR1, FOXA1, FSTL1, FUT8, GALC, GALNT10, GNLY, GREB1, GYG2, GZMA, GZMB, GZMH, HBB, HBD, HOMER2, HSPA12A, HSPA1A, HSPA4, HSPA6, HSPB1, HSPB8, IDO1, IFI35, IFITM1, IFITM2,
IGF1, IGFBP2, IGFBP6, INPP4B, IQGAP1, ITPR3, JAG2, JCHAIN, KCNJ15, KLK11, KLRF1, KRT18, KRT6A, LDOC1, LGALS3BP, LGR5, LRRC17, LTA4H, LXN, LYPD1, MAD1L1, MAL, MAP4K4, MDK, MEOX2,
MICALL1, MLPH, MPHOSPH9, MPRIP, MSRB2, MTHFD1, MUC16, MXRA5, MYBL1, MYCL, MYO1F, MYOF, NBL1, NEFH, NELL2, NEO1, NGRN, NINJ2, NKG7, NMT1, NOTCH2, NPY1R, NQO2, NR2F2, OBSL1,
OGFOD3, OGN, OLFML2A, OLFML3, ORC1, OSBPL10, P2RY14, PACSIN3, PALMD, PDGFD, PDLIM1, PDS5A, PDZK1IP1, PDZRN4, PF4, PFKM, PITRM1, PKP4, PLBD1, PLEKHA5, PLIN2, PLXNC1, PLXND1, PMEL, PPBP,
PPL, PPM1H, PRF1, PRKCQ, PSIP1, PSMB10, PSMB9, PTGDS, PTPN1, PUM3, RBM10, RCAN2, RCN1, RLN2, RPS6KC1, RUVBL1, S100A10, S100A12, S100A8, S100A9, SCRN1, SCUBE2, SELENOW, SEMA4C, SERPINA1,
SERPINB6, SERPINH1, SFTPA2, SIDT2, SLC24A3, SLC34A2, SLC35F2, SLC44A4, SLC75A1, SNAPC5, SNCA, SOX17, SPR, SV2C, SVIL, TAPBP, TEAD4, TFF3, TGFBI, TGM2, TIMELESS, TMEM109, TMEM97, TNFAIP6, TNNC1,
TNS3, TPBG, TRIP6, TSPAN13, TSPAN8, TUBB2A, TYRP1, UCP2, USP48, VCAM1, VCL, VIM, VOPP1, WFDC2, WT1, WWC3, XBP1, XCL1, ZC3H4, ZC3HAV1, ZNF532

Down-regulated or lower (244):
ERO1A, LAMTOR3, EIF1B, AGPAT5, GABARAPL2, RALGDS, SNAI2, OAT, AHR, CORO1C, ETHE1, FKBP5, ETV5, RNF139, G0S2, GMNN, MYC, NPIPB3, NAA15, MT1E, PHKA1, CFAP20, NDUFV2, IER3, EMP1,
CNIH1, IFNGR1, CA2, AZGP1, PSD3, CLDND1, MUC2, IRS2, MT3, DUSP4, TMT1A, SGCE, PEG10, KRT20, VEGFA, SCG5, ENY2, MRPS28, CD58, ZNF281, ELL2, ANKRD12, LTF, MOB4, ABCG1,
RSL24D1, ABCA1, KCNK1, FCGBP, CHP1, FGB, RIOX2, TF, PTP4A1, SRSF10, F3, ZDHHC11, RAB31, ALB, UGP2, MAN1A1, CCNG2, POLR1D, SERPINB2, SCAMP1, SELENOT, RGCC, APOD, LPXN, CGRRF1,
SQLE, GTF2A2, SELENOP, TAGLN2, DCK, SMAD5, EXT1, RHOB, CHIC2, CXADR, HIRA, PEG3, AKIRIN1, GOLGA8A, BSG, LAMTOR5, RARRES1, FZD6, AK4, SPP1, NAV2, GATM, CALU, UGCG, TMEM70,
IDI1, RAB8B, SCD5, CES2, PLA2G4A, PDK4, MED28, F5, YIPF5, TRAM1, CD59, GGH, CAV2, ASS1, CLDN7, POLR2K, LYRM2, COL4A3, CKS2, SLC1A1, KRAS, EFNA1, TMEM45A, FABP7, ZNF331,
SPTSSA, GOLIM4, CRLF3, TMEM123, WSB1, UGT2B28, ARL4A, CD55, TMEM135, ATP1B2, CD52, CD164, RORA, SAV1, STAG3, PHLDA1, AKR1B10, MRPL13, IMPA1, KLF9, GLOD4, BRD2, SAP30, OXTR, CAPZA2,
HSD17B2, MGST3, CYBRD1, NRN1, FASTKD3, TSPAN5, SNAPC1, ASPH, WASL, SERPINA3, NIP7, PLEKHA1, CIAO2B, CCNA2, GREM1, RAD21, TIMP3, CNN3, SDHB, MAP1LC3B, DDIT4, NTRK2, TNFAIP8, MAOA, SPINK1,
FYN, INSIG1, ZNF277, SDC2, HNMT, GTPBP8, TXNRD1, MPC1, RAB40B, PDE8B, ITPR1, CAMK2N1, GSTA1, BAALC, PLPP3, RAB11FIP1, KIF14, MID1IP1, GDE1, ADORA2B, CALD1, RIOK3, USP14, TPM4, FGA,
GABRP, PDCD10, ARNT2, BEX1, SMARCD2, ZC2HC1A, DHRS2, ATP6V1C1, PRR11, RBP1, HHEX, ADAT1, LRRC1, ADAM9, S100P, INHBB, SMURF2, FDX1, BLNK, HSBP1, RCAN1, SMNDC1, BTG1, ANG, PSMG2,
ITGA6, KLHL24, GLUL, TMEM50B, LGALS4, YBX3, NDRG2, ADM, MPC2, BIRC3, RCN2, MXI1, MTF2, HSPA13, ZBTB35, DNAJB9, PDP1, MYCBP, UBE2H
